Gene set: CPC006 AGS 6H-akti-1/2-9.1
Species: Homo sapiens
Database: Enrichr library LINCS L1000 Chem Pert
Set type: genes differentially expressed after treatment with a drug or compound
Resource: https://clue.io/

Up-regulated or higher (97):
ABCE1, ABCF2, ADAMTS7, ADCY9, AFF1, AP1S1, ARID4B, ASCL1, ATP5MG, ATP6V0E1, ATP8A1, B9D2, BCL2, BEX4, BFSP1, BTK, C2CD5, CA4, CACNA1G, CAPN10, CCNF, CHRDL1, CLCN7, CLEC4A, CLPX,
CTSE, CYBB, CYP51A1, DBP, DCAF11, DMWD, DPT, DTX2, ENTREP3, EPOR, ERG, FAM193B, FUBP1, GABBR2, GNB5, GNL3L, GRIK1, GTF2H3, ICA1, IGF1R, IGHM, IL13RA1, IL6ST, INF2, IQCC,
IVD, JPT2, KCNK5, KDM4A, KIAA0894, L1CAM, LDHC, LOX, MAP4, MRPL24, NAV2, NMT1, NOTCH1, NPAS1, NPRL3, NRG1, NSUN5, NSUN5P1, NUBP2, OGFRL1, P2RY14, P2RY2, PIN1P1, PKP3, PMS2P5,
PPFIBP2, PPIA, PPP1R14B, PPP2R5D, PRR14, PSMD10, PTPRJ, RASSF2, RELB, RTN3, SLC5A1, TAPBPL, TAX1BP1, TBC1D1, TBC1D31, TJAP1, TM4SF1, TNFAIP8, TNFRSF11B, ULK2, USP7, WASHC3

Down-regulated or lower (54):
- ABCD1 (ATP binding cassette subfamily D member 1)
- ACTB (actin beta)
- ADCY2 (adenylate cyclase 2)
- AIF1 (allograft inflammatory factor 1)
- APBB2 (amyloid beta precursor protein binding family B member 2)
- ATP2B2 (ATPase plasma membrane Ca2+ transporting 2)
- BMP7 (bone morphogenetic protein 7)
- BPESC1 (blepharophimosis, epicanthus inversus and ptosis candidate 1)
- BPI (bactericidal permeability increasing protein)
- BRD4 (bromodomain containing 4)
- CCNB1 (cyclin B1)
- CHERP (calcium homeostasis endoplasmic reticulum protein)
- CHI3L1 (chitinase 3 like 1)
- COBLL1 (cordon-bleu WH2 repeat protein like 1)
- CRYZL1 (crystallin zeta like 1)
- DCLK2 (doublecortin like kinase 2)
- DEPDC5 (DEP domain containing 5, GATOR1 subcomplex subunit)
- DNAJC1 (DnaJ heat shock protein family (Hsp40) member C1)
- DNAL4 (dynein axonemal light chain 4)
- DPH5 (diphthamide biosynthesis 5)
- DPP6 (dipeptidyl peptidase like 6)
- DPY19L2P2 (DPY19L2 pseudogene 2)
- EIF2D (eukaryotic translation initiation factor 2D)
- FAM215A (family with sequence similarity 215 member A)
- FKBP4 (FKBP prolyl isomerase 4)
- FNDC3A (fibronectin type III domain containing 3A)
- GNAI2 (G protein subunit alpha i2)
- GRIN2C (glutamate ionotropic receptor NMDA type subunit 2C)
- GTPBP4 (GTP binding protein 4)
- HACD3 (3-hydroxyacyl-CoA dehydratase 3)
- HADHA (hydroxyacyl-CoA dehydrogenase trifunctional multienzyme complex subunit alpha)
- HCG4B (HLA complex group 4B)
- HEMK1 (HemK methyltransferase 1, mitochondrial release factors N(5)-glutamine)
- HNRNPH2 (heterogeneous nuclear ribonucleoprotein H2)
- IGFBP2 (insulin like growth factor binding protein 2)
- ITGB3 (integrin subunit beta 3)
- LPGAT1 (lysophosphatidylglycerol acyltransferase 1)
- MACF1 (microtubule actin crosslinking factor 1)
- NCK2 (NCK adaptor protein 2)
- NRG1 (neuregulin 1)
- PDIA6 (protein disulfide isomerase family A member 6)
- PIMREG (PICALM interacting mitotic regulator)
- PMM2 (phosphomannomutase 2)
- PYGL (glycogen phosphorylase L)
- RAB11FIP2 (RAB11 family interacting protein 2)
- RFX5 (regulatory factor X5)
- RXYLT1 (ribitol xylosyltransferase 1)
- SH3BP5 (SH3 domain binding protein 5)
- SKIC2 (SKI2 subunit of superkiller complex)
- SPEN (spen family transcriptional repressor)
- SQOR (sulfide quinone oxidoreductase)
- TMEM267 (transmembrane protein 267)
- TNIP1 (TNFAIP3 interacting protein 1)
- UBE3B (ubiquitin protein ligase E3B)
